Organism: Rattus norvegicus
Source: Enrichr library DrugMatrix
Set type: genes differentially expressed in rat or human cells and tissues after a compound
Resource: https://ntp.niehs.nih.gov/drugmatrix/

Up-regulated or higher (333):
Aadat, Abhd2, Acaa1b, Acaa2, Acox1, Acsl4, Acss2, Acta2, Adamts1, Adh1c, Adh4, Adhfe1, Adora3, Agpat2, Akr1a1, Akr1d1, Akr7a3, Alad, Alas1, Alb, Aldh3a2, Aldh6a1, Amfr, Ankrd13c, Anpep,
Apcs, Apoa1, Apoa2, Apoa5, Araf, Arf4, Arl8b, As3mt, Atf3, Atp5f1c, Atp5f1d, Atp5mc1, Atp5po, Bsg, Btg2, C1qa, C1qb, C1qc, C2, Carhsp1, Cavin3, Ccl6, Ccng1, Cd14, Cd74,
Cdc50a, Cdh1, Cdip1, Cept1, CES5, Cfl1, Chka, Chordc1, Cib1, Cideb, Cisd3, Cltc, Clu, Cmbl, Cnot10, Comt, Cope, Cox18, Cox7b, Cpeb4, Cpt1a, Cpt2, Crat, Creg1, Cstb,
Cth, Cxcl12, Cxxc5, Cyb5a, Cyp2c6, Cyp2e1, Cyp3a23-3a1, Cyp51, Cyp7a1, Dab2ip, Decr1, Dennd5a, Diaph1, Dlat, Dnaaf9, Dnajc15, Dnpep, Dohh, Dpp4, Dpyd, Dpys, Dram2, Ece1, Ehhadh, Eif3h,
Emc3, Enc1, Ephx1, Erlin1, Esd, F10, Fads1, Fads2, Fbp1, Fcgr3a, Fdft1, Fetub, Fkbp1a, Fmo5, Fos, Foxa2, Fth1, G6pc1, Gabarap, Gadd45a, Gc, Gck, Gclc, Gclm, Gda,
Ghr, Gk, Glod5, Glul, Gmppa, Gpnmb, Gprc5c, Grhpr, Gspt1, Gsta2, Gstm1, Gsta3, Gys2, Hadh, Hadhb, Herpud1, Hhex, HIST1H4B, Hmga2, Hmgcs1, Hprt1, Id2, Id3, Idi1, Ifrd1, Igfbp2,
Il33, Immt, Irf7, Jun, Jup, Kcna2, Kdelr2, Kgd4, Klf6, Kmo, Lage3, Lgals3bp, LOC100125365, LOC120101643, LOC120102456, Lrp1, Lrp11, Luc7l2, Man1a1, Marchf6, Mat1a, Mcrip2, Mdh2, Mgat1, Mgmt,
Mif, Mmp2, Mpnd, Mrpl15, Mrpl16, Mrpl43, Mrpl53, Mrps12, Mrps7, Msmo1, Mtarc1, Mtarc2, Mvd, Mvk, Myc, Myh9, Nfe2l2, Nfib, Nherf1, Ninj1, Nipsnap3a, Nlgn2, Nme1, Nme2, Nmt1,
Nptxr, Nqo1, Nr1h4, Nudt4, Nudt7, Oas1k, Os9, Osbpl9, Osgin1, P2ry2, Pabir1, Pcbp1, Pck1, Pdk4, Pdlim1, Pecr, Pef1, Pemt, Per1, Pgcka1, Pgk1, Pgls, Plpp3, Pnrc1, Pold4,
Popdc2, Ppa1, Ppif, Ppp1ca, Prdx4, Prelid1, Prodh2, Psma1, Psma5, Psmb3, Psmb4, Ptger3, Ptpn21, Pts, Rack1, Rad23b, Ran, Rbbp7, Rfc1, RGD1309362, RGD1561181, RGD1565157, Rnasek, Rnaset2, Rnf128,
Rpl10, Rpl10a, Rpl12, Rpl29, Rpl32, Rpl35a, Rpl39, Rps10, Rps11, Rps15, Rps17, Rps19, Rps20, Rps3a, Rps5, Rps6, Rps7-ps20, Rps8, Rpsa, Rufy3, Sar1b, Sc5d, Scarb1, Scn4a, Sdc2,
Selenof, Selenop, Selenow, Serpina11, Serpina3c, Serpina3n, Sert1, Sik1, Sirt5, Slc25a30, Slc38a4, Slc40a1, Smad5, Smpd1, Snrpb, Son, Sorbs1, Sptbn1, Sqor, Srd5a1, Srsf11, Ssr2, Stard10, Sult2a1, Tacr1,
Tcp1, Tgif1, Tgm2, Tgoln2, Timm8a1, Tmpo, Top1, Tpt1, Trpm7, Tsku, Tspan31, Txn1, Ube2l6, Ubl3, Ugdh, UGT1A6, Ugt2b15, Unc5a, Uqcc2, Uqcrc2, Uqcrh, Vdac3, Vegfa, Vtn, Washc3,
Wbp1l, Wdr18, Ybx3, Zfhx4, Zfp36, Zfp36l1, Zfp598

Down-regulated or lower (267):
Abat, Abcb11, Acad8, Acadl, Acadm, Acat1, Acly, Acox2, Acp2, Acp3, Acsl1, Actl6a, Adi1, Adipor2, Adtrp, Agxt2, Ahcy, Aifm1, Akap8l, Amacr, Ammecr1l, Ang, Apoc1, Apoe, Arap1,
Asgr1, Asic3, Atp5mc3, Atp6ap2, Azgp1, Baat, Babam2, Bcas2, Bckdhb, Bkgd, Bola1, Bri3, Bzw1, C13h1orf115, C18h18orf32, C1h11orf58, C4bpa, C4bpb, Ca3, Ccdc47, Cd302, Cdc42, Cdipt, Cdo1, Cela1,
Ces1c, Cfi, Cisd1, Clp1, Cmpk1, Commd5, Cops9, Copz2, Cp, Cpb2, Creld2, Crem, Crym, Csad, Csrp1, Ctsc, Cycs, Cyp2a2, Cyp2c11, Cyp3a18, Dcxr, Ddc, Ddx1, Dgat2, Dhrs1,
Dhtkd1, Dmgdh, Uox, Echdc2, Echs1, Eci3, Eef1b2, Eef2, Eif2s1, Eif2s2, Eif5, Enpp2, Ethe1, Fabp1, Fabp7, Fam120a, Fasn, Fbxo9, Fgb, Fh, Fmo1, Ftcd, Furin, Gamt, Gars1,
Gckr, Gnmt, Gpat4, H1f0, Haao, Hacl1, Hao2, Hnrnpk, Hp, Hrg, Hsd17b2, Hsd17b6, HSD3B, Hspa5, Hspa8, Iah1, Icam1, Inmt, Insig2, Ip6k1, Isca2, Itih3, Itih4, Ivd, Khk,
Kynu, Lamp1, Lamtor4, Larp4b, Ldha, Ldhd, Macrod1, Manf, Maob, Map2k5, Mat2b, Mbl1, Mcee, Mgat4b, Mgst1, Micos10, Mogs, Mpc1, Mrfap1, Mrpl28, Mrpl32, Mrps23, Mrps25, Mrps33, Mrps5,
Mst1, Mtch2, Mterf4, Ndufa3, Ndufa5, Ndufb8, Nlrp6, Nme3, Nop53, Npc2, Npm1, Nrep, Nupr1, Orm1, Ostf1, Otc, P4hb, Pbld1, Pccb, Pdia3, Pdia4, Pdia5, Pfkfb1, Pgam1, Pgap6,
Pgrmc1, Phb2, Pigr, Pklr, Plg, Pmvk, Pole4, Pon1, Ppcs, Ppp1r14a, Ppp1r3c, Psma2, Psma4, Psmb7, Psmd4, Pttg1ip, Puf60, Pyroxd2, Rab11a, Rab17, Rarres2, Rcl1, Rdh16, Retsat, RGD1565889,
Rida, Rmnd5a, Rnase4, Rnf10, Rnls, Rpl23, Samm50, Scp2, Sdf2l1, Sdhb, Sdhd, Sec11c, Sec22b, Sec63, Sephs2, Serp1, Serpina3m, Serpind1, Serping1, Sf3b2, Shmt2, Slc10a1, Slc22a1, Slc37a4, Slc39a8,
Slco2b1, Smim14, Snw1, Snx5, Sod1, Sparc, Spcs3, Srsf5, Stac3, Stat2, Sub1, Sult1a1, SULT1C1, Sult1e1, Sumo3, Swi5, Taldo1, Tbca, Thnsl2, Timm10, Timm23, Tmed2, Tmem176a, Tmem205, Tmem256,
Tmem50a, Tmem53, Tram1, Trir, Tst, Tubb4b, Txndc15, Ube2b, Ubl4a, Ugp2, Upb1, Urah, Use1, Uso1, Vps36, Vps51, Zfp330

Gene set: Hydrazine-45 mg/kg in Water-Rat-Liver-3d
